# MAP2K1_druginhibition_172_GSE39984

Organism: Homo sapiens
Source: Enrichr library Kinase Perturbations from GEO
Set type: genes differentially expressed after knockdown, knockout, mutation or overexpression of the named gene
Resource: http://www.ncbi.nlm.nih.gov/geo/

Up-regulated or higher (300):
ABCC5, ABHD14B, ABHD16A, ABLIM1, ACYP2, ADAM11, AGBL5, ANAPC16, ANAPC5, ANKRD10, ANKRD39, ANKRD46, AQP1, ARHGEF10L, ARL6IP1, ARMC10, ASPH, ASRGL1, ASXL3, ATP1B2, AUH, BAG4, BCAR1, BCOR, BOD1,
BPHL, C1orf21, C2CD3, C2CD5, C8orf48, C9orf85, CC2D2A, CCSER2, CD81, CDC42SE2, CENPT, CEP162, CFAP410, CHD3, CIC, CILK1, CKAP5, CLSTN1, CMC2, CNN3, CNNM3, CNOT2, CNP, CNPY4, COL16A1,
COL20A1, COL3A1, COL4A1, COL4A2, COL5A2, COPS7B, CPAP, CTC1, CYLD, CYTH1, DAB2IP, DACT3, DARS2, DDAH2, DDR1, DEK, DELE1, DENND5A, DEPTOR, DNA2, DNAH7, DOCK7, DTNA, DVL1, DYM,
EEF1A1, EFCAB3, EGFLAM, EIF4A2, EIF4H, EPB41L5, ERAL1, ERLEC1, EZH2, FAABTP, FADS1, FAM114A2, FAM149B1, FAM151B, FARP2, FBXO3, FBXO7, FLCN, FLOT2, FOXD3, FOXO1, FOXO3, FRZB, GAB1, GEMIN8,
GLCCI1, GPM6B, GPR153, GPSM2, GSK3A, GTF3C5, GTPBP8, H1-2, H2AC25, H2AZ2, HADH, HAUS4, HAUS8, HMGN1, HNRNPH3, IFFO1, IFIT2, IFT74, IFT81, IKZF2, IMPDH2, INTS9, IPO9, IQCE, ITPK1,
ITPRID2, ITSN1, IVD, JUN, KATNAL2, KCNA1, KCNA6, KCND1, KCTD12, KCTD14, KIAA0586, KIAA0753, KIF21A, KIF3A, KLF11, KLHL17, KLHL30, KRCC1, L1CAM, LAPTM4B, LETM2, LIMS2, LRCH3, LRRC49, LRRC8D,
MAF1, MAP3K4, MAPK9, MATN2, MBD4, MBNL2, MCM3AP, METTL17, MID2, MKLN1, MMP11, MORF4L2, MPP7, MRFAP1, MSL1, MVB12B, MXD4, MXRA8, NAV1, NCAPH, NCAPH2, NDUFB3, NDUFV1, NEDD4L, NEMP2,
NFYA, NR3C1, NSMCE4A, NUSAP1, OAZ1, OXSR1, PAIP2, PAQR4, PARD3B, PARK7, PCDH20, PCDHGC4, PCOLCE, PDE6D, PDE7A, PEG3, PHKB, PIAS3, PKD2, PKIA, PLD1, PLEKHO1, PLP1, PLPPR3, PLXNB1,
PNISR, POFUT2, POLD1, PPIB, PRIM2, PRKCA, PRKRA, PROS1, PTEN, PTK2, PTPRM, RAB34, RAD51C, RALGPS1, RAP1A, RASA3, RCAN3, RFC2, RFTN2, RFWD3, RFX7, RGS12, RIGI, RMI1, RNF213,
RNF215, RPA1, RPAIN, RPS28, RTKN, RUNX1T1, SASH1, SAT2, SCARB2, SELENON, SEMA3C, SEMA3E, SERF2, SHC4, SHROOM4, SLC25A27, SNX1, SOD1, SORBS1, SP1, SPATS2L, SPICE1, SPTAN1, SRSF1, STK25,
STMN1, STRN4, SYNPO, TAF6, TATDN3, TBC1D9B, TCEAL9, TCF19, TEX9, TGFB2, TINF2, TLCD1, TLE3, TLE6, TMEM107, TMOD1, TMOD2, TMT1A, TMUB2, TNIK, TNRC6A, TNS3, TOP2A, TRAFD1, TRIM37,
TSLIG2, TSN, TSPAN3, TTC23, TXNDC15, UGDH, UGGT1, USP21, VARS2, VPS41, WDR45, WRAP53, XPNPEP1, YPEL1, YPEL3, ZFP3, ZFP30, ZFP41, ZMYM3, ZMYND11, ZNF219, ZNF281, ZNF383, ZNF569, ZRANB3

Down-regulated or lower (300):
ABHD2 ABL2 ACSL5 AFG3L2 AGFG1 AGPAT5 ALAS1 AMD1 ANKH ANKRD17 ANKS1B ANO6 ANXA7 APOBR APTX ASAH1 ATAD3A ATF4 ATOX1 ATP6AP1 ATP6V1C1 B4GALT5 BAG3 BAIAP2 BAZ1A
BBLN BLOC1S2 BMP2K BPIFC BRI3BP C11orf24 C1orf52 C2orf69 CCDC71L CCT7 CDK5R1 CDK8 CDKN1A CDR2L CEACAM1 CHIC2 CHST11 CINP CISD1 CLNS1A CLUH COG8 COX17 CTSB CTTN
CXXC5 DCUN1D3 DDX18 DDX27 DDX49 DDX54 DLG1 DLST DNAJA3 DNAJC11 DNMBP DPH5 DSG2 DUSP10 DUSP4 DYNC1LI1 EAF1 ECSIT EDF1 EFHD2 EHD1 EIF1AD EIF1AX EIF2S2 EIF3G
EIF3J EIF4E EIF4EBP1 ELOVL6 EMB EMC6 ENTR1 ESD EXOSC1 F2R F5 FAM220A FAU FBL FBXO33 FGD6 FOXA1 FOXC2 FRMD8 FTSJ3 G6PD GALE GARS1 GFM1 GHITM
GLCE GLRX5 GMPPB GNA11 GNL2 GNPNAT1 GRAMD4 GRPEL1 GRWD1 GSS GTF2F1 HAGH HAX1 HBEGF HERC3 HSPA9 IARS1 IFFO2 IGFBP3 IGSF8 IKBKG INTS11 IPMK ITGA9 ITPR3
ITPRIPL2 JAM2 KANSL2 KBTBD8 KCNN4 KDM6B KLF10 KLHL21 KNOP1 LARS1 LEPROTL1 LIN7C LLPH LRP11 MAK16 MBOAT7 MCFD2 METAP1 METTL6 MICAL1 MOCOS MRAS MRPL15 MRPL55 MRPS10
MRPS18B MTDH MTF1 NAA25 NAA30 NARS1 NIFK NIP7 NMD3 NOC2L NR2C2AP NT5DC3 NUDCD3 NUS1 OAF OSTC PAFAH1B2 PAK1 PAK1IP1 PANK2 PAX9 PCNX1 PDCD10 PDCD6IP PDE3B
PFDN4 PGLS PHB2 PHLDB1 PIEZO1 PIN4 PNP POLR1D POLR2C POLR2H POLR3E PPAN PPP1R21 PPRC1 PREP PREPL PRKCD PSMC2 PSMD7 PTPN1 PUS7 PYROXD1 RAB3IP RABGGTB RACK1
RARS1 RCL1 RNF217 RNF41 RNMT RPF2 RPL13 RPL23 RPL36AL RPL38 RPS10 RPS18 RPS25 RPS6KA3 RRP8 SAR1A SARS1 SCO2 SDC1 SEC23A SEPTIN9 SERTAD1 SGK1 SH2B3 SHISA5
SHMT2 SIGMAR1 SIN3B SIPA1L3 SLC25A29 SLC35F6 SLC3A2 SLC6A8 SLC7A1 SLC7A11 SMIM13 SMIM7 SMYD5 SNUPN SOCS5 SPECC1 SPRED3 SPRING1 SPRY4 SRF SRFBP1 SRP72 ST7L SYDE2 SYNJ2
TALDO1 TARS1 TBCC TBPL1 TEAD1 TEX261 TFE3 TFG TGIF1 TIRAP TMBIM1 TMC6 TMEM11 TMEM185B TMEM186 TMEM230 TMEM68 TMEM9B TNFAIP2 TOR1AIP2 TOR4A TPST2 TSR1 TUFM TULP3
TUT7 UBALD2 UBASH3B UBE2F UBL3 UBQLN1 UCK2 USP43 UTP23 UTP4 VCPKMT VDAC2 VPS26B WBP4 WDR43 WDR74 WDR75 XPOT YY1 ZC3HAV1 ZNF598 ZNHIT2 ZNRD2 ZNRF2 ZPR1

Study: GSE39984
